Set: 9hr fluphenazine
Species: Rattus norvegicus
Database: Enrichr library TG GATES 2020
Set type: genes differentially expressed in rat or human cells and tissues after a compound
Resource: https://toxico.nibiohn.go.jp/english/

Genes (310):
Abcc2, Abhd15, Abhd5, Acat2, Aco2, Acot4, Acsl3, Actn1, Adipor2, Adk, Aig1, AK3L2-PS, Akr7a3, Ammecr1l, Angptl4, Ankh, Ankrd27, Por, Arhgef26, Asl, Atp11a, Atp1b1, Atp6v0e1, Atxn1l, Axin1,
B4galnt1, Bag3, Bcar1, Bcar3, Bdh1, C11h21orf91, C20h6orf136, Cblb, Ccdc77, Ccnd2, Ccng2, Cd320, Cdc50b, Cdca5, Cdh2, Cgn, Chka, Chn2, Cipc, Cldn25, Clic4, Clk1, Cnppd1, Coq8a, Cotl1,
Cpt1a, Cpt2, Crebrf, Crem, Crip2, Ctdspl, Cxcl12, Cyp17a1, Cyp27a1, Cyp51, Cyp7a1, Dab1, Dcaf13, Dcn, Ddx17, Decr1, Dglucy, Dhcr7, Dhdds, Dhrs3, Dipk2a, Dlgap1, Dtx3l, Ech1, Eci1,
Edem1, Ednra, Efna5, Eif2ak3, Eif4ebp3, Elovl6, Entpd5, Esm1, Esrra, Exosc5, Extl1, Fabp4, Fabp7, Fahd1, Fam163b, Fbxo21, Fbxo5, Fgfr2, Flcn, Fmo2, Fndc3a, Fnip1, Foxn3, Fubp1, Gatad2a,
Gck, Gclc, Gclm, Gde1, Gldc, Glrx, Glt1d1, Gna12, Got1, Gpr146, Gucy1b2, Gys2, H6pd, Hao2, Hdac2, Hdhd3, Hes6, Hmgcs1, Hnf4a, Hnrnpm, Hsdl2, Hykk, Hyou1, Id2, Idi1,
Ifit2, Igfals, Igfbp6, Igtp, Il6r, Inmt, Islr, Itga6, Itpr1, Itsn1, Kank2, Kgd4, Kiaa1191, Kifc2, Klf11, Klf9, L3hypdh, Laptm4b, Lasp1, Lin7a, Lnx2, LOC100912151, LOC501038, Lpin2, Lrrfip1,
Mab21l3, Mafb, Mcf2l, Mcrip2, Mgp, Mipol1, Mlec, Mlycd, Mreg, Mt2, Mycbp2, Myo1b, N4bp2l1, Nabp1, Nacc2, Nars1, Nat8, Nceh1, Ndst1, Nectin2, Nek6, Nfe2, Nfe2l2, Ninj1, Nmrk1,
Nop58, Nr1h4, Nr1i2, Nr1i3, Nrep, Nsdhl, Onecut2, Osbpl11, Osbpl1a, Otub2, Oxnad1, Pak1ip1, Palm2akap2, Papola, Parp9, Pcbp4, Pcsk9, Pctp, Pdlim1, Pex11a, Pfkfb1, Pgpep1, Phlda3, Phldb2, Phtf1,
Pklr, Pla2g12a, Pld1, Pmm1, Ppargc1a, Ppargc1b, Ppm1k, Ppp1r3b, Pptc7, Prxl2c, Psmd1, Psph, Pstk, Ptdss2, Ptprf, Rab30, Rad52, Raf1, Rbl2, Rbm14, Rcan1, Rcbtb2, Retreg1, Rgs16, Rhbdf1,
Rhobtb3, Rnf213, Rpp21, Rsrc2, Rtn4rl2, S1pr1, Sall1, Scly, Sec22a, Sephs2, Sfpq, Sh3glb1, Shank2, Shld2, Shmt2, Slc13a4, Slc16a10, Slc17a3, Slc22a23, Slc22a25, Slc22a5, Slc25a15, Slc25a42, Slc30a10, Slc34a2,
Slc38a2, Slc39a10, Slc41a2, Slc41a3, Slc49a4, Slc6a4, Snapc1, Spata13, Sqle, Sqstm1, Srrm2, Srsf2, St3gal3, St3gal6, Stac3, Stambpl1, Stard13, Stk35, Sun2, Syne1, Tap1, Tars1, Tcf7l2, Tcp11l2, Tdo2,
Tead1, Tent5a, Tgm2, Them4, Them7, Timm21, Timm8a1, Tmem131, Tmem144, Tmem14c, Tnfaip8l1, Tom1l2, Tp53i13, Tpm4, Trak2, Trim16, Trim25, Tsc22d1, Tsku, Ttc3, Tuba4a, Tubb4b, Tut4, Ubac1, Ubxn4,
Ugdh, Wasl, Wdfy1, Wdpcp, Wwc1, Xiap, Ykt6, Zfp385a, Zfpm1, ZMIZ1OS1
